Organism: Homo sapiens
Source: Enrichr library RNAseq Automatic GEO Signatures Human
Set type: genes differentially expressed between conditions of a GEO RNA-seq study

Up-regulated or higher (250):
IRX4, KLHL13, CDH10, ZNF619, TCAF1, H3C7, H3C2, PGGHG, HES6, GUSBP1, HMCN2, BAGE2, TRAF7, ZNF251, WDR17, PKN1, PHPT1, FECH, RNASEH1P1, PCDHA6, CLGN, PRKAA2, CRYL1, TRAPPC6A, RHOBTB1,
CPSF1P1, ZNF560, ARNT, PAX7, ARRDC3, RCAN2, CCDC144NL, SH3GL2, LINGO2, SLC25A22, TBX15, ZEB1, AACSP1, ADRA1D, RP11-1415C14.3, SLC41A2, CDHR5, RADX, CPSF1, RP11-111F5.2, GABRB2, GPM6A, SFRP1, RALGDS, ACTC1,
IRX1, MMRN1, APCDD1, TRPV1, RNF150, RP11-1277A3.2, SPATA20, MAN2C1, SLC5A4, PTPN5, DUSP4, SLC2A4RG, C5orf24, POTEF, AMDHD2, RP11-1415C14.4, RHOBTB3, FEZ1, SRSF8, AC104131.1, BEX1, PHC2, RP1-34B20.21, LRAT, VWC2,
ZBTB8A, GSTT2B, LONRF2, PTPRN2, AC090774.2, FITM2, CPNE2, KRCC1, SLC6A15, ARMC5, TMEM170B, OLFM1, CTSF, GATM, MAP2, SMARCB1, RUSF1, NIPSNAP1, SEMA6D, TLCD5, GCDH, STMN3, ISYNA1, SLITRK1, NADK2,
PYGO1, SEPTIN3, FOXA1, PRDX5, DTX3, LOC102724560, TMEM26, SULT4A1, QTRT1, PEDS1-UBE2V1, UBE2J1, RP11-1007J8.1, TLE5, CUEDC2, SOX3, PTPRT, PDE10A, GRIA4, ODC1, FBP1, ALKBH3, RPS28P7, LLGL1, IGFBP3, CYTH2,
EIF4EBP1, AGO4, MFGE8, SLC25A15, BCKDHA, ATP5MF-PTCD1, PYCR1, H4C1, SSTR1, RP11-228M15.1, FLOT2, RIPPLY3, COMMD3, SLC16A14, MDK, WDR81, PLLP, DNAJC5, LINC02693, SCCPDH, MACROH2A2, ZMAT2, UNC5C, MIF, BEX2,
RP11-73M18.2, FAR2P2, FBP2, CIRBP, ZIC1, CPXM1, RP11-21I4.3, HERC2P10, PRICKLE1, LRP1B, CALB2, PKIA, C1RL, KCNJ2, ST6GALNAC5, RP11-1023L17.2, TRIB2, ALDH6A1, ZNF736, PRDX2, CDK4, MCM5, SCYL1, HOMEZ, CYP26A1,
NAP1L3, ACSS2, ZNF717, FST, DUSP6, SMIM11, FAM149A, QNG1, CHGA, PEG10, DPYSL4, HLA-A, COPE, ARF5, PKIB, RP11-561N12.8, TXNRD3, CXXC4, KCNQ2, ARL4C, FZR1, ASL, TMEM200A, FXYD6, MMP11,
GNG4, ZNF709, DMXL2, TCAF1P1, NR3C1, CHKB-CPT1B, MTMR4, RP11-343C2.9, ASTN1, GPCPD1, EFR3B, LRRC3B, SLFN13, FAM218A, SVIP, ULK3, PDGFD, ID2, TRIM60P18, RP11-561N12.1, HAPLN3, RP11-62J1.3, RPL18, SORCS1, SPOCK1,
MACROH2A1, LGI2, PPIEL, CDO1, SORBS2, HMX2, SIX6, KCTD8, SOX21, TARBP1, ARVCF, SHMT2, SOX1, AMPH, MAF, RARRES2, SLC16A9, DPYSL5, HSD17B7P2, DDHD2, SEC14L1P1, PTER, CKB, SLC27A2, FRG1CP

Down-regulated or lower (250):
PIWIL2, COL13A1, GSTM1, HOXB3, NNAT, PLBD1, PAX6, RP11-240B13.2, RPL39L, RBMS3, MFSD1P1, RPL21P75, SLITRK6, DDX23, SPACA6, BCL11A, AC011043.2, GLRA1, HAPLN1, EBF2, VN1R85P, OR5H8, COL2A1, OR51B2, SCGB3A2,
EEIG2, EPAS1, DUSP5, FRG1GP, AHNAK, NRK, ZNF257, RP11-886H22.1, KDR, OR51B3P, NLRP10, ALKAL2, IFIT2, FLNB, FKBP11, ZNF728, SYT1, IRAK4, SPP1, VIPR2, SEMG1, KLHL6, TMEM200B, PROCR, TRPC6,
OVCH2, FMN1, SPINK5, POSTN, SLC1A3, SMAD6, KCNB1, TEK, ZNF208, SPOCK3, JRK, GDF3, STOM, OR51B6, FZD5, ZNF492, INPP4B, ARSL, PLAAT3, LITAF, PLK2, CBR3, NKX1-2, MT-CO2, NLRP7,
AADACL3, TAC4, ZYG11A, ANXA2, NEB, ZNF729, IQGAP1, QPCT, RAB17, AC003006.7, HS3ST3B1, GJA1, CHODL, ZNF525, MT-ND3, B3GNT2, BAMBI, MT-ND1, FN1, HEG1, RIMKLBP1, ZNF578, WNT3, AC011841.1, MT-ATP8,
MYORG, SERTAD4, PCDHAC2, BNIP3P30, RPL5P17, LPAR6, ARHGAP10, DNAH11, EDNRB, RGPD2, OR51M1, SLC6A6, PUS7L, ARRB1, AC024162.2, SMARCA2, PCDHB5, PROM2, RPAP3, MT1E, CRYBG3, MAB21L3, ZNF611, ZNF280D, IQCF3,
GCNT4, SYCP2L, KCNH7, GABRQ, MT1M, FAT4, LMX1B, FAM171B, TFPI2, ZNF676, AJAP1, TFRC, USO1, CD46P1, CCDC169, RP11-526D8.7, OR51Q1, FLRT2, ANO4, MTUS1, MAN1C1, CLEC4E, ITGB1P1, RGS5, KLB,
PRSS12, PDLIM1, ZNF98, S1PR5, CDK6, GPC1, ABHD12B, RP11-212D19.5, PCSK9, MT-CO1, NTNG1, DIAPH2, ITGA1, MTND1P19, DACT1, KLF10, BNIP3P28, VN1R93P, HHLA1, MT-ND4L, IGSF1, DPPA2, BEX5, CR1L, BMS1P10,
APOL6, MCAM, XIRP2, BNIP3P17, OR51J1, RTP1, HOXB2, HNRNPA1P29, FGF4, RP11-354K4.1, RAB43, IQGAP2, SMG1P2, ZNF849P, ADAMTS12, ADAMTS16, BMP4, MTATP8P2, JAZF1, PCDHGA10, BNIP3P36, LRRK1, PAICSP7, GUCY1B1, SLCO4C1,
FREM1, CLEC11A, CDX4, GSG1, OR51B5, CCL26, MME, PAX8, VAT1L, GDA, NTS, RGPD1, TNS2, IGFL3, ZNF99, AC066615.1, ZNF558, ADAMTS9, HPGD, OR7E12P, HTR3A, AL358113.1, TTN, MAMDC2, COL11A1,
RP11-494M8.1, ADAM19, COL21A1, RUNX1T1, NIPAL4, TPTEP1, RPS12P5, CCDC141, RP11-248C1.3, HBE1, VN1R87P, GABRP, PDK1, CTC-360J11.4, SYT3, GPR37, SERINC5, PRAC1, STARD8, AKAP12, PTCH1, BNIP3P31, ABCG2, LRFN5, AC104389.31

Gene list: Transcription-Dependent Self-Renewal Factor U2Af1 GSE119700 4
Study: GSE119700
